Organism: Homo sapiens
Source: Enrichr library L1000 Kinase and GPCR Perturbations
Set type: genes differentially expressed after knockdown, knockout, mutation or overexpression of the named gene
Resource: https://clue.io/

Up-regulated or higher (300):
ABHD6 ACSBG1 ADAM20 ADAM5 ADCY10 ADGRB2 ADGRE3 ADORA1 ADPRH ADRA1A AIRE AKAP5 ANKMY1 ANKRD26 AP4S1 AP5Z1 ASMTL-AS1 ATG4B ATP10A ATP2B3 ATP6V0A2 BAIAP2 BPNT1 BPY2 BTN2A3P
CADM4 CATR1 CCDC106 CCT8L2 CDC14A CDK17 CDK5R2 CEP164 CEP41 CFAP68 CHM CHRNA10 CHRNB4 CLDN14 CNTNAP3B CPLX2 CPNE7 CPT2 CROCCP3 CRX CRYBA2 CRYBB2P1 CSNK1G1 CTAGE1 CWF19L1
CYRIB DCAKD DDR1-DT DDX49 DEDD DENND5B DLG2 DNAH17 DNM2 DRD1 DRD4 DRICH1 DTNB EDRF1 EEF1AKMT2 EGR1 ELAC1 ELOA2 EMC1 EXD3 EXOG EYA3 EZH1 FAM182B FAM20B
FAM224A FAM66D FASTKD2 FETUB FEV FGF12 FKRP FLAD1 FLJ11292 GABRR1 GFOD2 GGA2 GHR GJC2 GLRA1 GNL3LP1 GPLD1 GPR135 GPR75 GRIK1 GRM1 GRM7 GSTCD GSTT4 HAAO
HERC4 HMHB1 HNRNPC HRH2 HRH4 HSPBAP1 HTR7 HUNK ID2B IKZF2 IL36R ITFG2 ITGB1 IVD KCNIP1 KCNJ5 KLHL35 KLHL4 KNL1 KRT38 KRTAP4-7 LAMA1 LAMB4 LARGE1 LILRA5
LOC100130331 LOC100131510 LOC100294145 LOC145678 LOC220077 LOC51145 LOC647070 LPAL2 LRIT1 LY6G6E LZTS1 MAGEB3 MAGOH2P MAPK1 MAPK8IP1 MASP1 MAU2 MBL1P MCF2L2 MEGF8 MIA2 MLLT10 MRPL44 MRPS11 MRPS12
MT3 MTAP MTMR10 MTPAP MYCN MYCT1 MYH15 NAGLU NCLN NDUFAF7 NEURL1 NEUROD4 NF2 NOL10 NOP14-AS1 NOX3 NPY2R NYX ONECUT1 OR1E1 OR3A1 OR52A1 OR7C1 OSBPL7 OTOF
OTOR OTUD4 PART1 PAX3 PCDHA9 PCDHGC3 PDC PDE7B PDS5A PEX10 PHC3 PKNOX1 PLPBP PLXNB1 POLR2J4 PPARA PPARD PPFIBP1 PPP1R37 PREX2 PRKACG PTPRN PURG PVT1 RAD52
RAPGEF1 RASA3 RASSF8 RBM26 REL RFX3 RGS11 RGSL1 RPE65 RPL13 RPL18 RPL21 RPL23AP53 RPL30 RPL4 RPL7 RPL7A RPL9 RPS10 RPS16 RPS19 RPS24 RPS29 RPS3A RREB1
RRN3P1 RS1 RTL10 RUFY3 SARDH SBNO1 SCAND2P SCN11A SCN2B SEMA6D SGCD SH2D3C SLC11A1 SLC14A2 SLC22A13 SLC25A30 SLC28A1 SLC45A2 SNTG2 SPACA1 SPAG11A SPATA31C2 SPRYD7 ST8SIA3 STK25
STK38 STX6 SUMO1 SUZ12P1 SYP TACR2 TAF6L TAF9B TAOK2 TBCCD1 TDRD1 TECTA TEX15 TEX41 THPO TIMM8A TLX2 TMEM238L TMEM59L TNNI3K TNR TPT1 TPT1P8 TRAPPC10 TRIM48
TRPC5 TTTY2 ULBP1 UNC13A UNC45A URB1 USH2A VEZT VHL VN1R1 VPS53 WNT8B WSCD1 XYLB YIPF4 ZMYM5 ZNF117 ZNF221 ZNF235 ZNF576 ZNF695 ZNF749 ZSCAN2 ZW10 ZZEF1

Down-regulated or lower (300):
IZUMO4, HTR3B, FLJ13224, CCDC57, ARSF, MYL7, CAPN10, CHPF2, LHX5, CCIN, PLA2G3, MTHFR, GDF15, HSPA1L, MYLK3, RBMS2, EDAR, IK, TMEM258, PARP1, TTI2, PIGN, MYF5, ASIC4, DRC3,
APAF1, NAB1, SNW1, ABCF2, POU3F3, MPL, MGAT3, MOS, EIF3F, OSBP, EPB41L1, CDH8, LSM5, FBXO40, HYMAI, IRF4, CSTF2, MTNR1B, SSX5, COX4I1, ENOX2, SP3P, ARPIN, MED7, AAR2,
PLEKHA8P1, SLC5A2, DGKE, KCNC1, PYGO1, HARS2, COQ7, LGALS1, IKZF4, CIAO2B, ARHGEF12, RSPH14, DDX46, IKBKG, GATA1, DELE1, TPGS2, INO80D, SH3PXD2A, RPL41, RNGTT, EFCAB11, GNAT2, EFNA5, CCNO,
CEP250, LRRC14, SEC24C, IFT20, APC2, KCNC2, TMEM109, SGF29, THG1L, LCMT1, TERF2IP, SCAND1, KIF25, GUCY2F, GFPT1, CSNK1A1, ANK1, TTC1, TNFRSF8, MBD2, DKKL1, FKBPL, LOC100506571, RPS6, OXA1L,
PIWIL2, MED14, TNIK, UBE2I, ZIC4, EIF1, PARP11, TAX1BP1, KISS1, PTGS2, LOC100131532, FAF2, ABCB9, ZNF446, ADRB3, MED12, QKI, HECW1, CFAP74, FOXD2, FAM90A1, SLC11A2, BMP8A, CBFA2T2, PTPN1,
ST8SIA2, PSME3IP1, TNK2, PPY2P, PRLR, PAX7, JAK3, NEUROG3, CRACDL, RALGAPB, RPS6KA6, CRYBB2, SLAMF8, LOC100287483, TLN2, MYO7B, VIPR2, BMP3, SH3TC2, LOC440792, KRTAP5-9, NPM1, FBXW10B, SLC22A5, UBE2D2,
GIN1, RNF113A, CKAP5, GYPB, H4C5, CCDC9, PIGL, BRD8, UBOX5, DISC1, KLF1, CRHR1, YIF1B, RXRB, SPDL1, YY2, ANKMY2, MACROH2A1, CFAP410, KAT8, LRRC8E, SAP30, PRKN, UBE2Z, CTNNA1,
PPME1, VGLL4, TPSG1, POLR2C, OPA1, PIN1P1, SHANK2, PBRM1, CDX4, EVI5, MTR, UBASH3A, TTLL5, PEX16, CRYGB, COL5A1, ZNF460, KIFC3, CHRNA6, PFDN1, MKRN7P, TRO, LRRC75B, ZNF821, ECE2,
FSTL4, KDM3B, PRRG2, DCAF1, ARHGAP28, RAB40AL, GOLGA8G, NRDE2, PLCH1, BCL9, PTPRK, IFT25, FNDC11, MTMR1, NUP214, RIMS2, WWOX, RAB22A, MTMR8, VENTX, ABLIM3, PRRC1, MLH3, PDCL, CSF2,
PHF1, CNOT1, CFAP46, CTDP1, TNKS, WDR55, FOXI1, GIPR, PSMA7, ZNF771, MTNAP1, PHLDB1, SUPT16H, EPB41, TMCO1, INTS5, FZD9, DNAJC16, INPP5J, NUBP1, IL11, XIAP, TMEM94, NDUFAF5, CSNK1E,
AKIP1, CDC25C, PCDHA2, C22orf46P, COL1A1, ASXL1, WWC3, EEF1A1, ETFB, PRKCE, ATP7A, ANXA7, COL19A1, PUS7L, IL5RA, NME1, ZCCHC14, ALDH7A1, ETV2, PPIL6, CLUHP3, GP9, TAF4, RUNX2, HOXB8,
RMND5B, DOK3, NF1, PTRH2, C2CD3, SMG8, ZNF473, ZNF174, RBMX2, ULK4, TRPC1, STAU1, CACNA1I, GDAP2, BFSP2, SLC35C1, FGF16, ARFGEF2, SMC2, ZNRF4, MAGED2, SSX3, ZNF197, CNNM4, CBR3

Gene list: PKN2 knockdown 96h HEPG2
